Signature: IL 2
Species: Homo sapiens
Database: PTMsigDB
Category: sites that change under a treatment, curated by PhosphoSitePlus

Proteins with sites that go up (13):
- STAT5A (signal transducer and activator of transcription 5A): Y694 up; S726 up; PMID 11046040, 15558056, 19923221, 21722762, 24298013, 22442148
- GAB2 (GRB2 associated binding protein 2): Y643 up; PMID 15170389, 21722762
- MAPK1 (mitogen-activated protein kinase 1): Y187 up; PMID 10849428, 21722762, 24298013
- STAT3 (signal transducer and activator of transcription 3): S727 up; Y705 up; PMID 9305919, 15558056, 24298013
- ITSN2 (intersectin 2): Y553 up; PMID 21722762, 24298013
- SHC1 (SHC adaptor protein 1): Y427 up; PMID 21722762, 24298013
- STAT5B (signal transducer and activator of transcription 5B): Y699 up; S731 up; PMID 11046040, 19923221, 21722762, 22442148
- IL2RB (interleukin 2 receptor subunit beta): Y536 up; PMID 21722762, 24298013
- GAB3 (GRB2 associated binding protein 3): Y560 up; PMID 21722762, 24298013
- PTPN11 (protein tyrosine phosphatase non-receptor type 11): Y584 up; PMID 21722762, 24298013
- JAK3 (Janus kinase 3): Y785 up; PMID 15121872, 24298013
- MAPK3 (mitogen-activated protein kinase 3): T202 up; Y204 up; PMID 10849428, 24298013, 21722762
- STAM2 (signal transducing adaptor molecule 2): Y374 up; PMID 21722762, 24298013
